# AC-91-WE67_0.01uM

Organism: Homo sapiens
Source: Harmonizome dataset NIBR DRUG-seq U2OS MoA Box Gene Expression Profiles
Set type: drug perturbation
Association: gene-drug perturbation associations by differential expression of gene following drug perturbation
Measurement: gene expression by RNA-seq

Dose=0.01uM, Acetovanillone, NADPH Oxidase Inhibitors targeting NOX3, NOX1 (Novartis, 2214)

Increased expression (19):
- RPL31 (ribosomal protein L31)
- LGALS1 (galectin 1)
- UBC (ubiquitin C)
- CDC20 (cell division cycle 20)
- RPL18A (ribosomal protein L18a)
- OST4 (oligosaccharyltransferase complex subunit 4, non-catalytic)
- PPDPF (pancreatic progenitor cell differentiation and proliferation factor)
- GAL3ST1 (galactose-3-O-sulfotransferase 1)
- RPS28 (ribosomal protein S28)
- URGCP-MRPS24 (URGCP-MRPS24 readthrough)
- PKMYT1 (protein kinase, membrane associated tyrosine/threonine 1)
- ATOX1 (antioxidant 1 copper chaperone)
- RPS29 (ribosomal protein S29)
- NDUFA11 (NADH:ubiquinone oxidoreductase subunit A11)
- RPS15 (ribosomal protein S15)
- MRPL37 (mitochondrial ribosomal protein L37)
- UPP1 (uridine phosphorylase 1)
- NME1-NME2 (NME1-NME2 readthrough)
- VIM (vimentin)

Decreased expression (19):
- ZFAND5 (zinc finger AN1-type containing 5)
- FEM1C (fem-1 homolog C)
- ZNF444 (zinc finger protein 444)
- EIF1 (eukaryotic translation initiation factor 1)
- COA5 (cytochrome c oxidase assembly factor 5)
- STK16 (serine/threonine kinase 16)
- STOML1 (stomatin like 1)
- GRB10 (growth factor receptor bound protein 10)
- TXNDC9 (thioredoxin domain containing 9)
- TRADD (TNFRSF1A associated via death domain)
- CDK5RAP2 (CDK5 regulatory subunit associated protein 2)
- RHBDL3 (rhomboid like 3)
- LRP12 (LDL receptor related protein 12)
- NKX2-5 (NK2 homeobox 5)
- ZNF664 (zinc finger protein 664)
- TTL (tubulin tyrosine ligase)
- DZIP1 (DAZ interacting zinc finger protein 1)
- IL17RA (interleukin 17 receptor A)
- SF3A2 (splicing factor 3a subunit 2)

Link: https://pubchem.ncbi.nlm.nih.gov/compound/2214
